Organism: Homo sapiens
Source: Enrichr library LINCS L1000 Chem Pert Consensus Sigs
Set type: genes differentially expressed after treatment with a drug or compound
Resource: https://maayanlab.cloud/sigcom-lincs/#/Download

Up-regulated or higher (243):
MT1HL1 BHLHE41 CDH6 PTPRZ1 INHBA IER5 BCL3 NFKB1 DUSP6 PAN2 LAMC2 INPP5E RALGDS FDXR MSL1 SLC5A6 TRIM28 MT1H CHL1 EIF2S3 JUP DZIP1 LIG1 LYPD1 PSIP1
LETMD1 KLF6 DIPK1A NPDC1 ARG1 CDK5RAP3 ETHE1 AREG RRAS2 RNF19B ZMAT3 KLK8 STX1A BTG1 BBOX1 SPRY4 BICD1 HMGA1 CIZ1 TM4SF4 NOP53 ILK PLXNB2 ZNF692 LAMA2
ADAMTS5 TNFRSF10B ID4 SERPINB2 TRIP6 IRF1 IFRD2 INHBB CSRP1 DDB2 CXCL12 GADD45A HMGA2 PTX3 ITGA3 GGA1 KLK10 PNMA2 WDR45 MYRF OXTR KLK6 TYMS EGR1 IFITM2
SPATA20 FLG SLC4A4 AHI1 TP53 NSG1 MYBPC1 MARCKS KLK5 VPS51 ZNF432 JMJD1C PIM1 AMIGO2 KRT14 SRPX ABCA1 LAT2 CLK4 ACADVL ZNF83 PILRB PDK2 SLC35E2B HSD17B11
RELB GOLGA8H CHIC2 SLC38A2 DLC1 IER2 SYF2 DENND3 WDTC1 ITGB4 TLE4 CIRBP WEE1 MMP7 SPSB3 MAB21L1 SOX9 CAPRIN2 KRT17 CDH2 PLAT MAFF KRT23 PARP6 POLD4
FSCN1 RPL36 IRS2 F2RL1 TIMM9 MICAL1 PTPRE PWWP3A FOS HOPX GOLGA8A EEF2 KRT7 NPIPA1 KDM3A P4HTM KRT16 NT5E ME3 CCN1 FHL2 HPGD ARHGEF2 EGR2 DUSP4
DNAJB2 CDKN1A LRP10 PNN CCN2 SPRY1 CLIP2 RFTN1 ALG13 SORBS3 BCL2L1 LGALS4 EGR3 AHNAK2 PLK3 CCNL2 TSPAN4 ACTN1 MGLL MRC2 DUSP5 ARAP2 TCTA IMPDH2 POSTN
FOXO4 TGFB1 GABRP ETV5 KCNN4 CTSF SAMD4A MNT SENP6 CNR1 FOSL1 PPP1R13L ARGLU1 DKK1 CDK17 TRIM22 ANXA3 MACF1 RBM5 TNFRSF12A TRMT1 EDN1 TNFAIP2 KLK7 PGLS
STX16 SOX4 LIF DMTF1 BRD8 MEIS1 ABCC3 GBP1 SPRY2 CDC42EP3 RPS27L KLF5 PRSS21 MTMR11 ZYX F2R TGFB1I1 PDLIM7 CCDC93 MT2A DMD COL3A1 HGS ALDH1A3 CCNB1IP1
IFITM3 OPTN SLC25A6 PHLDA1 OGT RAP1GAP2 NKG7 PCGF2 CALML5 SLC75A1 CALCOCO1 PNISR CXCL3 IGBP1 WSB1 MT1G ACTA2 PDZD2

Down-regulated or lower (249):
AACS, ABCC5, ABHD3, ACAT2, ACKR3, ACO1, ACSL1, ACTR2, ADI1, ADK, ADM, AFF1, AFP, AGT, AKR1B10, AKR1C1, AKR1C2, AKR1C3, ALDH1A1, ALDH2, ALDOC, ANXA7, APOB, AQP3, ARG2,
ARL6IP5, ATP1B3, ATP5F1C, ATP5MC3, ATP6V1A, BID, BLNK, BMP4, BNIP3, C3, CADM1, CD36, CDC6, CDH1, CDS1, CEACAM7, CES1, CHEK2, CHN1, CKAP4, CKB, CKS2, CLU, COBLL1, COMMD10,
CPA3, CPB1, CTSB, CTSC, CTSZ, CYB5A, CYP1B1, CYP4B1, DAB2, DBI, DCXR, DDIT4, DHCR24, DHCR7, DNAJA1, EBP, EEF1A2, EGLN3, ELOVL5, ELOVL6, EMP2, EPHX1, ESRP1, FABP1, FADS1,
FADS2, FASN, FDFT1, FGFR3, FGL2, FOLR1, FYB1, FZD5, G3BP1, G6PD, GALNT12, GALNT3, GASK1B, GCLC, GCLM, GDE1, GNAS, GPC3, GPD1L, GPNMB, GPRC5A, GPX2, GPX3, GSR, GSTA1,
GULP1, HAT1, HGD, HILPDA, HK2, HMGCR, HMGCS1, HMOX1, HPRT1, HSD17B4, HSPB8, HSPD1, HSPE1, HYOU1, IDH1, IDI1, IGFBP5, IMPA2, INSIG1, ITGA6, ITPR1, JCHAIN, KAZN, KCNK3, KCNS3,
KRT19, LAPTM4B, LEF1, LIMCH1, LIPA, LRRC17, LYZ, MAF, MAN1A1, MAOA, MAP2K6, MAP7, MAPK1, ME1, MELK, MFAP4, MMP12, MOCOS, MPZL2, MRPL42, MRS2, MRTFB, MSMO1, NANS, NAT1,
NDFIP1, NEBL, NEU1, NHERF1, NQO1, NQO2, NRGN, NSF, NUCB2, OAT, OLFM1, ORM1, PCLO, PCYOX1, PDIA3, PDIA4, PFN2, PGAM1, PGD, PGK1, PGM1, PHACTR2, PHGDH, PHYH, PIK3CB,
PIK3R3, PIR, PLA2G2A, PLCB1, PMM2, PPIC, PPM1H, PPP1R3C, PPP2R1B, PRCP, PRDX1, PRDX2, PRKAR2B, PSMD12, PVALB, QPRT, RDH11, RETREG1, RFC5, RGCC, RHOB, RHOBTB3, RPA3, S100A8, S100A9,
SAMHD1, SC5D, SCARB1, SCD, SCNN1A, SDC2, SERINC5, SERPINF1, SERPINI1, SHMT1, SLC25A13, SLC25A46, SLC2A3, SLC31A1, SLC6A8, SLC7A8, SNRNP25, SORD, SPINT2, SPTSSA, SQLE, ST14, STAU2, SYBU, TACSTD2,
TBC1D9, TFDP1, TFRC, TMEM14B, TMEM165, TMT1A, TOB1, TOX3, TPD52, TPD52L1, TPST2, TSPAN13, TUBB4A, TUBB6, TXNDC9, TXNRD1, UCP2, UGP2, UNC13B, USP13, VAMP8, VLDLR, WFDC2, ZC3HAV1

Gene list: AZ-20
